MCF7 QUERCETIN 10UM 24H
Homo sapiens, Enrichr library Sciplex Drug Perturbation Signatures 2025

Set type: genes differentially expressed after treatment with a drug or compound
Resource: https://jaspar.elixir.no/

Up-regulated or higher (498):
ABCC1, ABCC3, ABHD2, ABL2, ABLIM1, ACP6, ACTG1, ADISSP, ADRM1, AGAP1, AGO2, AGPAT3, AGPAT5, AHCYL1, AKAP1, ALDH7A1, ANAPC5, ANKRD28, AOPEP, AP2M1, AP3B1, APOD, ARFGEF3, ARHGDIA, ARL5A,
ARPP19, ASAP1, ASCC1, ASPM, ASXL1, ASXL2, ATAD2, ATF7IP2, ATG7, ATP1A4, ATP2C1, ATP6V1C1, ATP9A, ATRX, ATXN3, AURKA, AURKB, BCAS3, BLTP2, BRCA2, BRD2, BRD3, BRWD1, BSG, BZW2,
CACNA1D, CACNG4, CALM1, CALR, CALU, CAMK1D, CAMSAP2, CAPNS1, CBX5, CCNI, CCT4, CCT7, CDV3, CELSR2, CENPE, CENPF, CENPP, CEP95, CERS6, CFDP1, CHST15, CKAP5, CLTC, CLU, CMBL,
CMSS1, CMTM6, CNOT10, COX5B, COX8A, CPT1A, CSDE1, CSE1L, CSNK2A2, CTNNA1, CTSA, CTSB, CUX1, CYB561, CYP1B1, DCAF7, DDOST, DDX56, DFFA, DHCR7, DIAPH1, DIP2C, DLGAP5, DNMT1, DNPEP,
DSPP, DSTYK, DTNA, DTYMK, DYM, ECPAS, EDN1, EEF2, EHBP1, EIF2AK1, EIF2AK2, EIF3B, EIF3E, EIF3H, EIF4EBP2, EIF4G1, EIF4G2, EIF5B, ELK4, ENAH, ENO1, EP400, ERBB3, ESYT2, EYA2,
EZH2, FAU, FBXO11, FBXW11, FBXW7, FHIT, FLNA, FMNL2, FNBP1, FOXA1, FOXO1, FTH1, FTL, FXYD3, GABPB1, GALNT6, GAN, GAPDH, GART, GDE1, GEMIN5, GFOD1, GLG1, GNA14, GNAQ,
GOLGB1, GORASP2, GPBP1L1, GPHN, GRB2, GSE1, GSTM3, GTF2F2, GTF2I, GTF3C4, H1-10, HACD3, HDAC2, HDGF, HDGFL3, HELZ, HIBADH, HIP1, HIPK1, HIVEP3, HLA-E, HLCS, HM13, HMMR, HNRNPAB,
HNRNPR, HNRNPU, HOOK2, HP1BP3, HSP90AB1, HSPA5, HSPD1, HUWE1, IARS1, IER5L, IFI6, IGF1R, IGFBP5, IMMP2L, INPP4B, INVS, IPO7, IREB2, IRS1, ISG20L2, JMJD1C, KANSL1, KDELR2, KHSRP, KIAA1191,
KIF23, KMT2A, KPNA1, KPNA2, KPNA6, KRI1, KRT10, KRT80, LAMP2, LARP1, LARP4B, LARS1, LDLRAD4, LMTK2, LOC112694756, LRIF1, LRP1B, LRPPRC, LSR, MAGT1, MAP2K5, MAP4, MAP4K3, MAPKAP1, MAVS,
MBTPS1, MDN1, MED12L, MED13, METTL15, METTL16, METTL2A, MGAT5, MIS18BP1, MKI67, MLEC, MLXIP, MRPL13, MSI2, MTDH, MTHFD1L, MUC16, MYADM, MYBBP1A, MYH14, MYO1B, MYO9A, MYO9B, NAA15, NAP1L1,
NAV1, NDUFS6, NELFCD, NHP2, NIBAN2, NLN, NOL10, NONO, NOP14, NOP58, NPEPPS, NPM1, NQO1, NR6A1, NT5C2, NT5C3A, NTN1, NUDC, NUDT3, NUP107, NUP153, OLA1, PABPC1, PACS1, PANK3,
PARD3, PARK7, PAWR, PBX1, PCDHB16, PDCD6IP, PDS5A, PFKL, PHACTR2, PLEKHA8, PLXND1, PMEPA1, POLA2, POLE, POLR1A, POLR2A, POTEF, PPM1D, PPM1E, PPP1CA, PPP1R12A, PPP2R5C, PPP2R5E, PPP6R3, PREX1,
PRICKLE2, PRKAR2A, PRKCA, PRKCSH, PRKDC, PRMT3, PRPF40A, PRR11, PRR14L, PRRC2B, PRRC2C, PSMD1, PSMD12, PTK2, PTMA, PTP4A2, PTPN12, PTPRA, PTRH2, PUF60, PUM1, PUM3, PUS7, R3HDM1, RABL6,
RACK1, RAD23B, RAN, RANBP17, RAPGEF1, RBM15, RBM25, REPS1, RHOA, RNF114, RNF38, ROBO1, RPL10A, RPL11, RPL13A, RPL14, RPL15, RPL18, RPL23A, RPL28, RPL29, RPL3, RPL30, RPL32, RPL37,
RPL37A, RPL39, RPL4, RPL7, RPL8, RPLP0, RPLP1, RPLP2, RPN1, RPS11, RPS12, RPS14, RPS16, RPS17, RPS19, RPS2, RPS21, RPS23, RPS3, RPS4X, RPS5, RPS6, RPS6KB1, RPSA, RRP1B,
RSF1, RSL1D1, RSU1, RTN3, RTN4, SAPCD2, SBNO1, SEC23IP, SEC61A1, SENP6, SERBP1, SERPINA2, SERPINA3, SET, SETD3, SETX, SHISA9, SIPA1L1, SKP1, SLC25A26, SLC25A3, SLC38A1, SLC3A2, SLC7A5, SLCO3A1,
SLK, SMAD3, SMG1, SNRPB, SNRPD3, SOX4, SPAST, SPATS2L, SPECC1, SPRED2, SPTBN1, SQSTM1, SRFBP1, SRMS, SRPK1, SRPK2, SRRM1, SSNA1, ST3GAL1, STC2, STK38, STX16, SUMO2, SVIL, SYNE2,
SZRD1, TACC3, TAF1, TANC1, TANC2, TASOR2, TASP1, TBL1X, TFDP2, TFF1, TIMP3, TKT, TLK1, TM9SF3, TMBIM6, TMEM165, TMSB10, TNFRSF12A, TOP2A, TP53, TPI1, TRAP1, TRIM33, TRIM37, TRIO,
TRIP11, TRPM7, TSPAN12, TTC3, TTL, TUBA1B, TUBB, TUBD1, TUFM, TXNRD1, UBA52, UBAP2, UBE2D2, UBE2E1, UBE2E2, UBE2G1, UBE3C, UBL4A, UBR1, UBR5, UEVLD, UFD1, USP15, USP36, USP54,
USP8, VANGL1, VKORC1, VPS13A, VPS72, WASF2, WDR4, WDR43, WDR45, WNK1, WWOX, WWP1, XIAP, XPO5, XRCC5, YWHAB, ZCCHC7, ZDHHC20, ZFP36L2, ZKSCAN1, ZNF106, ZNF292, ZNF804B

Down-regulated or lower (499):
NCKAP5, PLPP3, GRHL2, RABEP2, MAP4K5, APBB2, SMYD3, GMDS, RUSC2, TCF12, IQANK1, ATP6V1H, BRD4, KANK2, BMP7, NFAT5, ARID5B, TENM3, LARGE1, NCOA2, THOC2, LIN52, CBFB, HIF1A, MLLT3,
UVRAG, AFF4, TRPS1, RAB10, MYB, WASL, RIN2, SYTL2, ARRB1, ELOF1, ATP11A, ZNF236, HDAC8, MAPK6, FGD4, SPTSSB, TMED8, ABI2, TMEM117, TXNIP, SAFB, HS3ST3A1, CCSER1, CASK, MGMT,
ARHGAP24, TRIP12, UBB, NCOA3, SEMA3C, PTPRK, COX6C, LMBR1, SUMF1, SDK1, CEMIP2, NPAS3, N4BP2L2, MAML3, SPINT2, EPS15L1, BRCA1, EAPP, PKP2, DLG1, CADPS2, PPP3CA, ITGB4, PRKAG2, DDAH1,
ARHGAP26, PRKG1, TCF7L2, DTNB, PIK3C2A, KRT18, CRIM1, TRERF1, NBEA, CACUL1, PKIB, GIPC1, PTPRF, SCUBE2, CLTB, GAPVD1, GPRC5A, TET2, SPICE1, ADGRG6, RCC1L, ADCY1, AGR2, ZDHHC21, STX8,
EEF1A2, RMND5B, ATXN2, ZMYND11, CDK13, FAF1, GFRA1, SGMS1, RNF168, MDM2, DOCK8, NPC2, ATXN7L1, CAND1, TMPO, ZSWIM5, EVI5, CCDC125, TMEM150C, PPIF, BTBD9, JAK1, NTAQ1, CARHSP1, KRTAP11-1,
ADIPOR2, PHF3, KLHL13, PBX3, RILPL1, OPA3, ITSN2, DLG5, SRBD1, ZNF718, MTSS1, IQCN, CLIP1, SULF2, SASH1, KDM4B, EXOC6, PKN2, BMP5, ZFAND3, HERC1, PPP6R2, TGFB2, SPG11, SIAH2,
CMYA5, GPD1L, COL4A5, PPDPF, GOLGA1, TBX2, SUCO, NRP1, FBP1, MAST4, CTNND2, ABCC5, VMP1, GULP1, PSMB7, EPHA6, GATA3, XRN1, TMEM164, LDLR, ACACA, TUBGCP2, SLC9A1, FMN1, VAV3,
LSM14A, OSBPL10, TMEM64, MPP7, FRMD5, TM7SF3, IP6K1, NSMCE2, SNX29, LIN54, CLIC4, PGR, GREB1L, RNASE12, STRN3, ARPC5, KAZN, GNA12, SNAPC3, PLXNA4, STC1, FOXN3, MXD1, TTC39A, ITPRID2,
KYNU, SYTL4, H2BC5, LIN7A, PLEKHA5, EPHA7, RALGAPA2, TECPR2, SLC9A7, FOXJ3, UTRN, GLCE, SPIRE1, BTRC, EPB41L5, TJP1, THBS1, NOS1AP, PLOD2, CD63, PPP1R13B, VPS13C, CD2AP, ATP1B1, H2AC6,
EFNA5, CCNT1, ATP2C2, ATP6V1A, FOCAD, RHOBTB3, RXRA, MGAT4A, STAU1, DMTF1, CHD8, NFE2L1, RASSF8, THRB, BAIAP2, SACK1B, RFWD3, SEPTIN9, NCAM2, LYST, FKBP3, CTSD, RAB2A, RAB31, TIAM1,
SPOP, LNPK, TYW1B, HMCN1, XBP1, PFN1, VEGFB, RBL2, SGCG, SLC24A3, MPP2, ABCA12, TOM1L2, SEM1, DPYD, MICU1, SHTN1, MAP3K1, KRT8, DOP1A, COPB1, SYCP2, CAMK2D, SULT2B1, CDC14A,
ITPR2, COL12A1, PLXDC2, COBLL1, INSIG1, SMARCC2, ZNF14, TMCC1, AIFM1, MALRD1, FGF12, GNGT1, ELAPOR1, RAD51B, SNX14, DSCAM, SOS2, TBC1D5, ATXN1, PCDH7, MDGA2, BRPF3, NCOA1, TMPRSS4, CLOCK,
PICALM, SLC7A2, SNRPE, RDX, PPP4R3A, MYOF, ARL3, ZMYM2, PLCB1, LLGL2, LYPD3, NALF1, CNOT4, ALDH6A1, PCNT, CADM1, GABPB2, CYRIB, GREB1, RSPRY1, SLTM, GPC6, WDR26, EVL, TMEM51,
BRIP1, TOP6BL, STK24, FREM2, SLC39A6, HSPB1, NXNL2, PI4KA, CCDC186, SSBP2, DLC1, DOCK1, CALCR, PACSIN2, ZDHHC7, BMPR1A, ZNF592, MYO6, BAZ2B, JARID2, SLC38A12, ARL15, SCAMP2, MB21D2, EGR1,
NRG3, BICRAL, H3C4, GGA2, BAG3, MARK2, PPP1R12B, TPD52L1, MREG, TPM1, KAT6B, LONRF2, EMP2, RNF150, HNRNPF, NR3C1, LRATD2, LRRC37A3, UPF2, PUM2, BASP1, H2BC8, ANKS1B, ACSL3, SLC4A10,
BMPR2, MLPH, ZCCHC8, GOLPH3L, SFXN2, ABCA5, PHC3, PAN3, RAD18, PPM1H, KMT5B, ATP2B1, NLK, ADAMTS19, SMIM44, RHPN2, FGF13, LGR4, ROCK1, DCAKD, ARID2, GNAI3, RTF1, PYGB, UQCR10,
SLC19A2, TBC1D9, RABEP1, ACTN4, EPC1, FZR1, IPO11, MIPOL1, VEZT, SMIM14, DMAC2L, SH3BGRL, PIK3CB, SKA2, WWC1, ZBTB37, MED6, CCDC170, RARA, ALCAM, TPM4, ATF7IP, SIDT1, CHLSN, VCP,
CPA6, MKLN1, DENND1B, STRBP, TNRC18, MED13L, NAALADL2, ASAP2, MCCC2, CLSTN2, AP1M2, DCAF11, TPM3, GTF2H1, KRT19, AGR3, LRBA, ABAT, RNF130, PLK2, MGRN1, PNKD, SESN2, ARMH3, CDH18,
NR2F2, STARD10, SPPL2A, UBR3, FOXP1, PDSS2, VPS13B, IQGAP1, SPATA7, N4BP2, ORC5, ZBTB1, AEBP2, RAD51C, NRIP1, SEC31A, NBEAL1, EEIG1, EPHA4, DRAP1, SYTL5, SCAMP4, NEBL, ZMYND8, UGCG,
TRMT2B, PERP, AK1, ISOC1, PPP1R15B, DNMBP, BCL2, S100A11, SHMT1, TRA2A, PARD6B, PJA2, THSD4, CTNNA3, ZHX2, GOLT1A, ELP2, MBNL1, RHOC, PRLR, SYT1, ANK3, ATRNL1, RGS6
